Organism: Homo sapiens
Source: Enrichr library LINCS L1000 Chem Pert
Set type: genes differentially expressed after treatment with a drug or compound
Resource: https://clue.io/

Up-regulated or higher (98):
- ACOX1 (acyl-CoA oxidase 1)
- ADH5 (alcohol dehydrogenase 5 (class III), chi polypeptide)
- AGK (acylglycerol kinase)
- AHCYL2 (adenosylhomocysteinase like 2)
- ALG8 (ALG8 alpha-1,3-glucosyltransferase)
- AMDHD2 (amidohydrolase domain containing 2)
- APMAP (adipocyte plasma membrane associated protein)
- ARIH1 (ariadne RBR E3 ubiquitin protein ligase 1)
- ATP2C1 (ATPase secretory pathway Ca2+ transporting 1)
- ATP5MJ (ATP synthase membrane subunit j)
- B4GALT4 (beta-1,4-galactosyltransferase 4)
- B9D1 (B9 domain containing 1)
- BATF (basic leucine zipper ATF-like transcription factor)
- BAZ2A (bromodomain adjacent to zinc finger domain 2A)
- BCAR3 (BCAR3 adaptor protein, NSP family member)
- BMP3 (bone morphogenetic protein 3)
- BRD3OS (BRD3 opposite strand)
- C11orf71 (chromosome 11 open reading frame 71)
- CACNG4 (calcium voltage-gated channel auxiliary subunit gamma 4)
- CACNG5 (calcium voltage-gated channel auxiliary subunit gamma 5)
- CBLL1 (Cbl proto-oncogene like 1)
- CCDC59 (coiled-coil domain containing 59)
- CCND2 (cyclin D2)
- CDC14B (cell division cycle 14B)
- CDK18 (cyclin dependent kinase 18)
- CEP76 (centrosomal protein 76)
- CGA (glycoprotein hormones, alpha polypeptide)
- CMAS (cytidine monophosphate N-acetylneuraminic acid synthetase)
- COCH (cochlin)
- CYP2R1 (cytochrome P450 family 2 subfamily R member 1)
- DDB2 (damage specific DNA binding protein 2)
- DNASE1L2 (deoxyribonuclease 1 like 2)
- DSG2 (desmoglein 2)
- DYRK2 (dual specificity tyrosine phosphorylation regulated kinase 2)
- EPS15 (epidermal growth factor receptor pathway substrate 15)
- FBXL12 (F-box and leucine rich repeat protein 12)
- FMO5 (flavin containing dimethylaniline monoxygenase 5)
- FOXN1 (forkhead box N1)
- FRMPD1 (FERM and PDZ domain containing 1)
- GABRG2 (gamma-aminobutyric acid type A receptor subunit gamma2)
- GOLGA1 (golgin A1)
- GRK4 (G protein-coupled receptor kinase 4)
- H2BC4 (H2B clustered histone 4)
- HAVCR1 (hepatitis A virus cellular receptor 1)
- HDC (histidine decarboxylase)
- HEATR1 (HEAT repeat containing 1)
- HLA-DRA (major histocompatibility complex, class II, DR alpha)
- HOXB8 (homeobox B8)
- HSPA13 (heat shock protein family A (Hsp70) member 13)
- HSPG2 (heparan sulfate proteoglycan 2)
- HUNK (hormonally up-regulated Neu-associated kinase)
- HUS1 (HUS1 checkpoint clamp component)
- IGHM (immunoglobulin heavy constant mu)
- INTS9 (integrator complex subunit 9)
- ITCH (itchy E3 ubiquitin protein ligase)
- ITGA7 (integrin subunit alpha 7)
- ITGB4 (integrin subunit beta 4)
- KCND3 (potassium voltage-gated channel subfamily D member 3)
- KIRREL1 (kirre like nephrin family adhesion molecule 1)
- KLHL26 (kelch like family member 26)
- LONP2 (lon peptidase 2, peroxisomal)
- LOX (lysyl oxidase)
- LOXL2 (lysyl oxidase like 2)
- LSM14A (LSM14A mRNA processing body assembly factor)
- MAB21L1 (mab-21 like 1)
- MAPRE3 (microtubule associated protein RP/EB family member 3)
- MARCKS (myristoylated alanine rich protein kinase C substrate)
- MARS1 (methionyl-tRNA synthetase 1)
- MPP3 (MAGUK p55 scaffold protein 3)
- NCR1 (natural cytotoxicity triggering receptor 1)
- NEU2 (neuraminidase 2)
- NPR2 (natriuretic peptide receptor 2)
- NRF1 (nuclear respiratory factor 1)
- OGT (O-linked N-acetylglucosamine (GlcNAc) transferase)
- OR7A5 (olfactory receptor family 7 subfamily A member 5)
- P4HTM (prolyl 4-hydroxylase, transmembrane)
- PGGT1B (protein geranylgeranyltransferase type I subunit beta)
- PNLIPRP2 (pancreatic lipase related protein 2 (gene/pseudogene))
- POLR2I (RNA polymerase II subunit I)
- PRKCI (protein kinase C iota)
- PRNP (prion protein (Kanno blood group))
- PROM1 (prominin 1)
- PSIP1 (PC4 and SRSF1 interacting protein 1)
- RTN3 (reticulon 3)
- STUB1 (STIP1 homology and U-box containing protein 1)
- TAX1BP1 (Tax1 binding protein 1)
- TBC1D1 (TBC1 domain family member 1)
- TBC1D9 (TBC1 domain family member 9)
- TIMM44 (translocase of inner mitochondrial membrane 44)
- TM4SF1 (transmembrane 4 L six family member 1)
- TP53BP1 (tumor protein p53 binding protein 1)
- UBAP2L (ubiquitin associated protein 2 like)
- UCP3 (uncoupling protein 3)
- USP14 (ubiquitin specific peptidase 14)
- XPNPEP2 (X-prolyl aminopeptidase 2)
- ZKSCAN4 (zinc finger with KRAB and SCAN domains 4)
- ZNF329 (zinc finger protein 329)
- ZNF83 (zinc finger protein 83)

Down-regulated or lower (99):
ABCA2, AKAP6, ALB, ALDOAP2, ALPK3, AP1M2, APEH, APPBP2, ARHGAP25, ARMCX6, ARPC2, ARTN, ASCL1, ATP5PD, ATXN3, AURKA, BABAM2, BMP15, BPHL, C2, CA4, CACNB1, CALM1, CARMIL1, CASP2,
CASP3, CCL13, CCL5, CCR9, CD47, CDC45, CDK5R1, CEACAM5, CEP83, CLPP, COG7, COQ8A, CREB1, CREBL2, DAG1, DAPK3, DBH, DDR1, DDR2, DENND1A, DENR, DYNC2LI1, EBP, EGFR, EGR1,
EHMT1, EIF2B3, EPB41L1, EPS8, ERG, EZR, FAM13A, FAM149B1, FASTKD2, FBXO9, FEV, FKBP2, FKBP4, GART, GDPD5, GH1, GINS2, HAT1, HDAC6, HLA-DMA, HNRNPH2, IARS2, IFI44L, IGFBP1, IL1B,
ITGB3, JADE2, KDELR2, LINC01565, MBOAT7, MISP, MTCL1, NMT1, NPBWR2, PLEKHH3, PMP22, PNLIPRP2, PPIL2, RAB15, RERGL, SCP2, SGCB, SH3BP5, SLC5A6, ST3GAL6, TBC1D31, TMEM267, TRIB1, UBE3C

Gene list: CPC014 HEPG2 6H-BRD-U43867373-10.0
